# LJP006 BT20 24H-MK-2206-10

Organism: Homo sapiens
Source: Enrichr library LINCS L1000 Chem Pert
Set type: genes differentially expressed after treatment with a drug or compound
Resource: https://clue.io/

Up-regulated or higher (127):
- PLCB1 (phospholipase C beta 1)
- HMGCS1 (3-hydroxy-3-methylglutaryl-CoA synthase 1)
- RETREG2 (reticulophagy regulator family member 2)
- CYBRD1 (cytochrome b reductase 1)
- ERBB3 (erb-b2 receptor tyrosine kinase 3)
- MT1G (metallothionein 1G)
- CHI3L1 (chitinase 3 like 1)
- SORL1 (sortilin related receptor 1)
- CCNG2 (cyclin G2)
- PCK1 (phosphoenolpyruvate carboxykinase 1)
- UGCG (UDP-glucose ceramide glucosyltransferase)
- MOAP1 (modulator of apoptosis 1)
- DNAJB2 (DnaJ heat shock protein family (Hsp40) member B2)
- CCDC28A (coiled-coil domain containing 28A)
- BHMT2 (betaine--homocysteine S-methyltransferase 2)
- INSR (insulin receptor)
- GABARAPL1 (GABA type A receptor associated protein like 1)
- RALGDS (ral guanine nucleotide dissociation stimulator)
- CBLB (Cbl proto-oncogene B)
- CYFIP2 (cytoplasmic FMR1 interacting protein 2)
- ABCA1 (ATP binding cassette subfamily A member 1)
- FOXO4 (forkhead box O4)
- FDPS (farnesyl diphosphate synthase)
- GATM (glycine amidinotransferase)
- PLPP3 (phospholipid phosphatase 3)
- SATB1 (SATB homeobox 1)
- TMT1A (thiol methyltransferase 1A)
- KLF9 (KLF transcription factor 9)
- CD55 (CD55 molecule (Cromer blood group))
- FDFT1 (farnesyl-diphosphate farnesyltransferase 1)
- CDKN1C (cyclin dependent kinase inhibitor 1C)
- VEGFA (vascular endothelial growth factor A)
- GDF15 (growth differentiation factor 15)
- ANKRD10 (ankyrin repeat domain 10)
- CALCOCO1 (calcium binding and coiled-coil domain 1)
- TRIM2 (tripartite motif containing 2)
- AZGP1 (alpha-2-glycoprotein 1, zinc-binding)
- DYNLRB1 (dynein light chain roadblock-type 1)
- NDRG1 (N-myc downstream regulated 1)
- TAX1BP1 (Tax1 binding protein 1)
- KLHL24 (kelch like family member 24)
- ORAI3 (ORAI calcium release-activated calcium modulator 3)
- CYTH1 (cytohesin 1)
- MAP1LC3B (microtubule associated protein 1 light chain 3 beta)
- SWAP70 (switching B cell complex subunit SWAP70)
- H2BC21 (H2B clustered histone 21)
- GPM6B (glycoprotein M6B)
- MT1E (metallothionein 1E)
- FBN2 (fibrillin 2)
- VAV3 (vav guanine nucleotide exchange factor 3)
- MIR22HG (MIR22 host gene)
- TSC22D3 (TSC22 domain family member 3)
- HMOX1 (heme oxygenase 1)
- AHNAK2 (AHNAK nucleoprotein 2)
- CTSA (cathepsin A)
- SOS2 (SOS Ras/Rho guanine nucleotide exchange factor 2)
- IDI1 (isopentenyl-diphosphate delta isomerase 1)
- HSD17B7 (hydroxysteroid 17-beta dehydrogenase 7)
- HSPA2 (heat shock protein family A (Hsp70) member 2)
- SERINC3 (serine incorporator 3)
- MACF1 (microtubule actin crosslinking factor 1)
- ZNF394 (zinc finger protein 394)
- IRS2 (insulin receptor substrate 2)
- SCGB2A1 (secretoglobin family 2A member 1)
- RSRP1 (arginine and serine rich protein 1)
- INSIG1 (insulin induced gene 1)
- HECA (HECA ribonucleoprotein granule regulator)
- TRA2A (transformer 2 alpha homolog)
- IL6ST (interleukin 6 cytokine family signal transducer)
- WIPI2 (WD repeat domain, phosphoinositide interacting 2)
- ERBB4 (erb-b2 receptor tyrosine kinase 4)
- UGDH (UDP-glucose 6-dehydrogenase)
- NEU1 (neuraminidase 1)
- UCHL1 (ubiquitin C-terminal hydrolase L1)
- ARL4C (ARF like GTPase 4C)
- MICB (MHC class I polypeptide-related sequence B)
- PBXIP1 (PBX homeobox interacting protein 1)
- LRP10 (LDL receptor related protein 10)
- GLUL (glutamate-ammonia ligase)
- TMEM50A (transmembrane protein 50A)
- MAFF (MAF bZIP transcription factor F)
- ARID5B (AT-rich interaction domain 5B)
- CDKN1B (cyclin dependent kinase inhibitor 1B)
- FGG (fibrinogen gamma chain)
- BCL3 (BCL3 transcription coactivator)
- PPBP (pro-platelet basic protein)
- ENPP2 (ectonucleotide pyrophosphatase/phosphodiesterase 2)
- KLHL21 (kelch like family member 21)
- CDKN1A (cyclin dependent kinase inhibitor 1A)
- KDM3A (lysine demethylase 3A)
- HBP1 (HMG-box transcription factor 1)
- CLU (clusterin)
- SMAD4 (SMAD family member 4)
- IGF2BP3 (insulin like growth factor 2 mRNA binding protein 3)
- WDTC1 (WD and tetratricopeptide repeats 1)
- TPP1 (tripeptidyl peptidase 1)
- HSPA1A (heat shock protein family A (Hsp70) member 1A)
- ARHGEF12 (Rho guanine nucleotide exchange factor 12)
- SPTLC2 (serine palmitoyltransferase long chain base subunit 2)
- SQSTM1 (sequestosome 1)
- IDS (iduronate 2-sulfatase)
- HP (haptoglobin)
- PIK3C3 (phosphatidylinositol 3-kinase catalytic subunit type 3)
- ABHD4 (abhydrolase domain containing 4, N-acyl phospholipase B)
- RTN2 (reticulon 2)
- MT1H (metallothionein 1H)
- SGK1 (serum/glucocorticoid regulated kinase 1)
- LGALS8 (galectin 8)
- LDLR (low density lipoprotein receptor)
- DEPP1 (DEPP autophagy regulator 1)
- KLHDC2 (kelch domain containing 2)
- DST (dystonin)
- MVP (major vault protein)
- H2AC6 (H2A clustered histone 6)
- YPEL5 (yippee like 5)
- BAZ2B (bromodomain adjacent to zinc finger domain 2B)
- S100A13 (S100 calcium binding protein A13)
- MSMO1 (methylsterol monooxygenase 1)
- PIKFYVE (phosphoinositide kinase, FYVE-type zinc finger containing)
- GLRX (glutaredoxin)
- N4BP2L1 (NEDD4 binding protein 2 like 1)
- SCGB1D2 (secretoglobin family 1D member 2)
- MT1F (metallothionein 1F)
- SELENOP (selenoprotein P)
- CTSV (cathepsin V)
- RB1CC1 (RB1 inducible coiled-coil 1)
- MT1HL1 (metallothionein 1H like 1)

Down-regulated or lower (85):
NOLC1, SRM, MICAL2, DKC1, MAK16, SLPI, BNIP3, STUB1, MRPL12, TLCD3A, PAICS, PSMG1, TPM1, PMP22, PBK, PRDX4, BZW2, PPIB, CDC6, RANBP1, TUBB6, ID1, PYCR1, RFC5, IGLJ3,
POLR1E, CAD, GAL, MGP, NRIP1, LPL, PDSS1, IGHM, OAS3, MALL, STRA13, ANXA3, IGKV1-5, MCM10, TIPIN, YWHAE, HSPA8, PDLIM3, SRSF7, PPARG, FABP4, AEBP1, PGM1, C1QBP, IMPDH2,
TFRC, CDK4, IFI44, S100A9, IFIT1, S100A7, IGKC, AK4, CYB561, WSB2, LAGE3, PPAT, CAVIN1, PLBD1, PDXK, ISG15, SDF2L1, ITM2A, FABP5, MCM3, TENT5A, CDC25A, KRT17, SRP72, MRTO4,
MYBL2, NUCKS1, TFF1, SYNCRIP, PNP, NHP2, PPP3CA, ACTG2, PWP1, TRIP13
